Organism: Homo sapiens
Source: CM4AI KOLF21J CRISPRi Gene Perturbation Atlas, Harmonizome

Up-regulated genes (264):
ABCA8 ACKR4 ACSM5 ACVRL1 ADAD1 ADAM7 ADCY4 ADM AKAP14 ALOXE3 ALX3 ANGPTL8 ANXA8 APLNR APOBEC1 APOL4 ARHGDIB ARL10 ARL2BP ARPP21 ART1 ASIC3 ATF3 ATP6V1B1 AWAT2
B4GALNT1 BAHCC1 BICD2 BTN3A2 CABP1 CABP5 CCDC92B CCN5 CD160 CD1D CDHR5 CDRT15L2 CETP CFAP206 CGB3 CHMP2A CHST5 CIMIP7 CLEC5A CMTM2 COG2 CPLX3 CROCC2 CRYBB1 CRYGA
CTPS2 CXCL16 CXCR4 CXorf58 CYP2B6 DAO DBH DEFB4B DGAT2L6 DNAJC5B DQX1 ECM1 EEF1B2 EPC2 EPCIP EPHB3 ERVV-1 ESAM F11 FAM167B FAM25A FGD2 FGF4 FLT4 FPR2
FRS3 GAD1 GALR1 GARIN1A GGT5 GGTA1 GJB1 GNAI2 GPR18 GPR22 GPR33 GPR68 GPR78 GPR85 GRIN3B H3-4 HCRT HDC HERC5 HLF HMGB4 HS3ST6 HUS1 IBSP ID3
IFITM10 IGIP IL19 IL1R1 IP6K3 IRGM ITIH6 ITPKA KCTD11 KLRF1 KRT80 KRTAP5-10 LAMP5 LEP LILRB3 LOC102724877 LRRC46 LRRC61 LRRC74A LRRFIP1 MAGEB16 MAL MAPKAP1 MAT2A MGAM2
MGMT MIMS1 MOS MR1 MROH6 MSC MT1M MTURN MYBPC3 NAPEPLD NCOR2 NDST4 NEUROD4 NME2 NOTCH2NLB NPIPB8 NT5E NUCB1 OLIG3 OOSP3 OPA1 OR1L8 OR2A25 OR52H1 OR52N5
OSGIN1 P2RY6 PAGE4 PARP1 PCDH8 PCDHGA2 PCDHGB6 PDCD1LG2 PDE6C PDZD8 PDZD9 PDZRN4 PF4V1 PGR PLA2G2C PLA2G4B PLA2G4E PLAU PLCH2 PLCXD3 PLEKHG7 PLEKHJ1 PLEKHS1 PLN PPP1CA
PPP2R5B PRB2 PRDM13 PRDX5 PRELID3B PRG4 PRR20G PYDC1 RAD23A RARRES2 RBBP8NL RDH13 REELD1 RFPL3 RIMBP2 RIPK4 RMP24 RNF139 RPEL1 RPL30 RSPH6A RTL9 RXRG SCN10A SCN2A
SDS SERPINB5 SHOX2 SIDT2 SLC22A11 SLC22A13 SLC32A1 SMARCD2 SMIM45 SMIM5 SP110 SPATA2L SPATA31E1 SPMIP3 SRMS STK11 SULT6B1 SYCE3 TAF9B TBX10 TESMIN TFPI TGFBR3L THSD8 TMA7
TMA7B TMBIM6 TMEM235 TMEM31 TMEM68 TOPAZ1 TPRX1 TPTE TREML1 TREX2 TRIM7 TRIM72 TRIP6 TTC29 TTC5 TTR TUBA3E UMOD UNC13C URI1 USF2 UTF1 VCX3A VPREB3 VSIG10L2
VSIR VTCN1 VWA3A WEE2 YLPM1 YWHAH ZAP70 ZAR1L ZC3H12D ZFP42 ZMAT3 ZNF214 ZNF396 ZPBP

Silenced gene: ZNF157
